Silenced gene: CCDC71L
Species: Homo sapiens
Database: CM4AI KOLF21J CRISPRi Gene Perturbation Atlas, Harmonizome

Up-regulated genes (254):
IFITM5, MLST8, AKR1B15, OR2L2, CLEC9A, AFG1L, AKR7A3, UNC13C, THRSP, NUP214, FABP12, KCNC2, UBE2U, ASB11, WNT7A, NCF1, DMBX1, SEC14L3, MYBPC3, PTHLH, FRK, TRPC5OS, KCNF1, GREM1, RAB36,
ARHGAP20, C14orf180, BBS4, GALR2, LOC114841035, TREH, LPAR5, TAS1R1, CCDC18, TAL2, TBC1D28, NRGN, PPFIA2, C6orf58, ZNF107, CYP3A4, ESRRG, GBP4, KRT86, GBP6, WASHC4, LRRC53, ZC3H18, KTN1, BIRC7,
LAMC2, AQP1, CETP, ZEB2, CLIP4, DCBLD2, LOC124909439, WFDC13, TRMT2B, TMEM51, NASP, LBX2, PLXDC2, CPA5, LRRC24, GRAP2, TPPP, FBH1, ZAP70, ZC3H14, CHST5, ANGPTL6, BDKRB1, DOK2, CD34,
MVD, RAET1E, TMEM44, FGF7, TMEM169, ASIC3, NRROS, VN1R1, FAM180A, SLC6A1, C8orf74, MPDZ, GSTA1, SPI1, CNTNAP4, CDKN2B, CIMIP6, CRHBP, GPR35, TRIM63, IL33, MLC1, PACS2, CCDC60, IL21R,
CLEC18C, SPCS2, NPC1L1, SETD7, TRAPPC5, PBOV1, TUBA3D, BLCAP, SOWAHB, PROX2, BEX5, CASP1, BLNK, H2BK1, PTK6, DLEC1, NFRKB, AHCTF1, ZNF821, CD68, PCDHA8, BSX, GBP3, CLDN16, SPINT3,
FSTL4, C6orf163, FAM135B, COPZ2, GLYATL1B, OSBPL3, THBS3, NLRP6, LOC124903317, S100A1, TEX19, ZNF556, SLC12A3, ASCL3, TMEM214, WDR74, SHCBP1L, TNFRSF6B, TCERG1L, LOC107986837, NR1I3, C1orf122, OXGR1, SLC22A9, CST1,
PSKH2, MFAP5, PAPOLG, LKAAEAR1, CD3D, ANKRD60, TAGLN, CIMIP7, GNLY, SKOR1, IQGAP1, NPPA, SPMAP1, ADAT3, SYT15, OLIG2, FBXO47, SLCO1C1, ZNF736, ZAN, BARX2, MAPK11, ANO3, FBXL8, TMEM176A,
EPX, MYH3, SIRAL1, LILRB5, GLT6D1, KRTAP21-1, RAX, CCR9, NPFF, TRPC7, MTTP, OGN, ITGA2, MRGPRX3, MUC21, REM2, FAM240A, PENK, SLC6A6, ESPNL, CARD9, LMOD3, CFH, LOX, PADI3,
MAN2B2, CD99L2, PCDHGA9, LRRC3B, SLC22A16, LRRC32, PEAK3, TSPAN32, FOXA2, NTHL1, CER1, GPRC6A, VTCN1, CRYGA, RGS7BP, DDN, CXorf38, BCL11A, ZNF546, RTL1, MEOX1, SP2, CPOX, CLEC17A, C1QTNF2,
SAMHD1, PCDHA2, KCTD10, PPFIA1, SERPINA12, H2BC1, TRMT112, CCL15, HSPA12A, IRF8, EPG5, ALS2, DNAAF1, GRINA, SH2D1B, NXPH3, SPAG8, SOHLH1, TANK, BRS3, CACNG3, IL4, TMEM271, POLA2, RHOT1,
POLR2D, UCN2, NYAP1, KCNE4
